Gene set: Hs Lesional Nonlesional Skin GSE155176 3
Species: Homo sapiens
Database: Enrichr library RNAseq Automatic GEO Signatures Human
Study: GSE155176
Set type: genes differentially expressed between conditions of a GEO RNA-seq study

Up-regulated or higher (250):
PCBP2, CUX1, SRCAP, HINFP, WDR81, ADGRD2, PCIF1, MGLL, INCENP, TFDP1, NLRX1, SOX21, RP11-45M22.4, PITPNA, SKI, RUFY2, DCLRE1B, GYS1, HOXC11, GLYR1, SETD1B, NFIX, DNAJC24, MED29, MKNK2,
GTPBP3, OLFM2, UBE2Q2P2, HECTD3, RP11-989E6.13, NCS1, MEF2A, IKZF4, BCL9, SIRT2, ZSCAN25, FMN1, ZNF696, NAB2, SLC23A1, TGFBRAP1, TLN1, FAM167A, MBD5, AC145212.2, POU3F1, CNNM4, ZFP64, FAM131A, H1-0,
RP11-529K1.3, MXD4, THAP6, DYRK1B, ANKS1A, SIGMAR1, PSTPIP2, CSTF2, SIMC1, BMP4, BIVM-ERCC5, FAM182B, PHRF1, AGBL5, SYT12, USP30, ZNF714, PSMF1, TUBGCP3, CAD, CARM1, RFX7, CAMK2G, INPP5J, PHF12,
MYH15, P2RX7, CBX2, ZNF512B, RP11-475I24.9, SEMA4C, STRN4, STAG3L3, ULK1, FBXO36, SIPA1L3, TCF7, SPATS2, LSM14B, PSAT1, HOXC10, RP11-163O19.8, POM121C, IQCE, ZNF776, PROSER3, ZNF384, SLC6A9, PIAS3, SNX15,
BECN1, UEVLD, NELL2, SMARCD1, THRA, KATNB1, MSN, TSHZ1, ABR, KIF1C, MAP4, ANKRD13A, ABCF3, VPS37C, SLC35A4, GPN2, TRAF7, CPNE9, KCTD5, CHFR, CH17-431G21.1, HNRNPUL1, ALAD, RAVER1, CNTNAP3P5,
CNOT6LP1, DNAAF5, MT-ND5, CIMIP2A, ARPIN, PGAM1, ZER1, WDFY1, SF3A1, MT-ATP8, WNT7B, ZNF184, ZNF740, RP11-111F5.2, ZNF142, TTC9C, MAPT, PYGO2, RP11-244H3.4, PPP2R5D, AC006116.27, KMT5A, SZRD1, CARMIL1, RBM43,
RFWD3, TOLLIP, TP53, RP11-162P23.2, RP11-529A4.7, NKIRAS2, PPP1R10, TAOK2, BRD3, AHDC1, RP11-864I4.1, ACTL11P, CASC3, MAN1C1, MARK4, ZC3H6, PITPNM3, TOP3B, PHF2, TAOK3, ZNF362, CHAMP1, TP73, BCOR, BCHE,
PIP4K2C, GRIK4, E2F8, MAML1, PRR12, UBTF, AXIN2, SP2, NATD1, ARHGAP1, SELENON, UBAP2L, DENND10, TMCC3, PCDHGB5, RAB5C, JAK2, DPF2, FBXW8, ZC3H7B, ZNF213, CCDC97, EXOC3L1, ZNF526, ZNF592,
GUCD1, CACNB3, ATXN7L3, PLBD2, TGIF2-RAB5IF, POU6F1, SP8, MTCO1P12, GORAB, TAF6, WBP11, TRAPPC9, PTBP1, TTYH3, UNC119, FGD1, ZNF436, JADE3, SCAF4, PACS1, PRKACA, ZNF550, PRDM4, ARL8A, ZNF395,
IQCC, DAP, ZNF500, DNAH3, PAK6, HOXA1, DNAJC11, TTLL12, RAI1, HOXC13, CTC-429P9.4, FHL3, FUBP3, LLGL1, LASP1, SUFU, CROCCP2, DYRK2, HIRA, ZNF618, PIK3R2, RP11-73M18.2, EEF2, FICD, IP6K1

Down-regulated or lower (250):
A2M, A4GALT, ABCC9, AC006262.11, ACADVL, ACKR1, ADAM33, ADAMTS8, ADGRL4, AGPAT4, AGR2, AGTR1, AIF1L, AKR1C1, ANK2, ANKRD10, APOD, APOLD1, ATP12A, ATP1B1, ATP6V0E1, BAMBI, BCAS1, BICC1, BIRC3,
BMP3, BTRC, CABYR, CACNG4, CAPN6, CCDC69, CCDC80, CCL14, CCL27, CCN2, CCRL2, CD151, CD300E, CD34, CD79B, CD86, CD93, CFD, CFDP1, CFH, CFI, CLEC3B, CLEC4F, CMKLR1, COCH,
COL1A2, COL9A2, CORO1A, COX4I2, COXFA4L3, CREB5, CRLS1, CST6, CTSV, CXCR4, CYP4Z2P, DIPK2B, DKK2, DNALI1, DOCK11, DPYSL2, DRAM1, DTWD1, ECRG4, EDNRB, ELF3, EMCN, ENPP5, EPCAM, ESAM,
EVA1A, F2RL2, FAM180A, FAM3D, FAP, FASTKD1, FBLN1, FBN1, FBXL7, FGFR1, FLOT1, FNDC1, FST, FSTL1, GALNT8, GCNT1, GDPD5, GJA4, GLIPR2, GLT8D2, GLUL, GMNN, GPAT3, GPC3, GPIHBP1,
GPR183, GRIA3, GSN, HAUS7, HEY1, HOPX, HOXB1, HOXD4, HOXD9, HSD17B11, HTRA1, HTRA3, ICAM2, IGFBP3, IGFBP4, IGFL1, IGSF10, IL17D, INSR, IRX3, ISM1, KCNT2, KLF2, KRT17, KRT77,
LAMA2, LAMC3, LCN2, LDHB, LOXL4, LUC7L, LY86, LYPD6, MCTP1, MCTS1, MGAT5, MIA, MICA, MICOS10, MLPH, MMP16, MMP27, MMP7, MT2A, MTARC2, MYCT1, MYO18B, NAALADL1, NCAM1, NCF4,
NDUFAF4, NEDD9, NGFR, NLRP3, NME8, NNMT, NOVA1, NPC1L1, NPDC1, NPR1, NT5E, ODC1, OFD1, OGN, OLFML1, PCDH12, PDGFD, PDGFRA, PDGFRL, PDK4, PET117, PHYHIP, PIEZO2, PIGU, PRCP,
PRSS50, PTH1R, PTTG1IP, PXDN, RAB1C, RAB3B, RAMP2, RERGL, RGL3, RGMA, RHOU, RNF130, RNF152, ROPN1, RP11-298I3.5, RP11-408P14.1, S100P, S1PR4, SCN9A, SDC2, SDC4, SEMA3A, SEMA5A, SERP2, SERPINA1,
SGK1, SIGLEC9, SLC25A33, SLC29A1, SLC6A16, SLN, SMAD3, SMS, SOCS2, SOX17, SPTLC2, SRGN, SS18L2, ST6GALNAC3, STC1, STK38, STMN2, STRA8, SVEP1, SYNGR3, SYTL4, TACR1, TAMALIN, TDRD10, TIMP1,
TIMP3, TLR10, TM4SF1, TMEM121, TMEM273, TMEM35B, TMPRSS11GP, TNNC1, TNRC6C, TNXB, TPRG1, TRDC, TSC22D1, TSC22D3, TSPAN1, TSPAN12, UACA, UCHL1, VCAN, VEGFC, VIL1, VMP1, WNT11, ZNF14, ZNF883
